Organism: Mus musculus
Source: Enrichr library HDSigDB Mouse 2021
Set type: gene signatures collected for Huntington's disease research
Resource: https://www.hdinhd.org/

Genes (238):
Acot1, Adi1, Ado, Agpat4, Aldh3a2, Angel1, Ankrd44, Anln, Ano10, Arhgap11a, Arhgef6, Arpc1b, Asap3, Atp10b, AW551984, Bche, Bcl7c, Bdh1, Bid, Bloc1s3, Calcrl, Cand2, Card19, Carhsp1, Casq1,
Ccdc9b, Ccs, Cd82, Cdc42ep1, Cflar, Chst3, Cldn14, Clic4, Cln3, Col2a1, Col9a3, Cpox, Crppa, Ctnnal1, Ctsk, Cyb5r2, Cyp27a1, Ddc, Ddr1, Dok7, Dusp15, Echs1, Efemp2, Eif2ak2, En2,
Enpp1, Enpp6, Eps15, Ermard, Etv1, Evi2a, Eya4, Fadd, Fah, Fam107b, Fam161a, Fam234a, Fbxl8, Fbxo7, Fgd3, Fgf22, Fgl2, Flnc, Galnt4, Galnt6, Gas2, Gca, Gjb1, Gjc2, Glb1,
Gng11, Gng12, Gpr15, Gprasp3, Grb14, Hacl2, Hoxd1, Hsd17b11, Hspb6, Htra3, Ifit2, Inava, Itga4, Itgb1, Jam3, Kat2b, Kiz, Klhl4, Klhl5, Lad1, Lamp2, Larp6, Lcmt2, Lcp1, Ldb3,
Ldlrad3, Lgals2, Lgals8, Lhfpl2, Lig1, Limd1, Lipe, Lmf2, Lpar1, Lpcat2, Lpo, Lrig3, Macrod1, Marchf8, Mif4gd, Mindy1, Mob3b, Msh2, Mtap, Mtcp1, Mtmr10, Myo1e, Nacad, Nde1, Neu3,
Nfatc3, Nfe2l3, Nkx2-2, Nol3, Npc1, Nudt12, Nudt13, Olfml2b, Olig2, P2rx7, P4ha3, Pald1, Parp12, Parp4, Pax6, Pccb, Pdxdc1, Pgd, Pid1, Pigz, Pla2g4a, Pld1, Plekha2, Plxdc2, Ppp1r3e,
Prim1, Prkcq, Prrg1, Psat1, Qsox1, Rab31, Rab44, Rad21, Rag1, Rap1a, Rasl12, Rdm1, Reep3, Reps1, Rftn1, Rfxank, Rhbdd1, Rhobtb3, Rmi1, Rnd1, Rnf122, Rnf130, Rnf135, Rnf43, Rtkn2,
Rttn, S100b, S1pr5, Sack1f, Sat2, Sccpdh, Sema6a, Sgk2, Sgsh, Sh3bp4, Sh3glb1, Sh3tc2, Shc1, Shroom1, Shroom3, Sirt2, Slc25a13, Slc34a3, Slc39a9, Slc9a9, Sowahc, Sox8, Spns2, Srebf1, Stat1,
Syngr2, Sytl2, Tbc1d9b, Tcp11l2, Tdrd6, Tesk2, Tex9, Thbs2, Thnsl2, Thsd1, Tjp2, Tm7sf3, Tmc6, Tmcc3, Tmem117, Tmem123, Tmem144, Tmem268, Tmem278, Tmem98, Tmprss5, Tmtc2, Tor1aip1, Tradd, Tram1,
Trim26, Tspan15, Usp25, Vash1, Wdr76, Wdr91, Wipf1, Wls, Xaf1, Yipf2, Zdhhc24, Zfp30, Znrf2

Set: Striatum RNA M7 Module (Black) PMID26900923
Study: PMID:26900923
